Organism: Homo sapiens
Source: Enrichr library LINCS L1000 Chem Pert
Set type: genes differentially expressed after treatment with a drug or compound
Resource: https://clue.io/

Up-regulated or higher (88):
RPAP1, TIMELESS, DAP, FYN, HLA-DMA, IPO13, BIN1, STK25, HLF, METTL4, CRYGC, CHRNG, GTF2E2, CEP83, ACTC1, EHD1, BEST2, TM9SF3, PRKAR1A, SBSPON, CRYGB, CRYGA, ECEL1, LINC01565, HEMK1,
NOP16, COMT, ADM, HADH, ATAT1, APIP, TNFRSF4, ESRRA, AP3S2, DOK4, AAK1, GNA11, FIRRM, CALM1, CCL19, AMT, ABCD1, CDK10, DNTTIP2, ATN1, AOAH, MRPS2, GNG5, NOC2L, ERG,
EIF1AX, RNH1, ACTG1, GABRR2, HESX1, HNRNPH3, CENPM, BEND5, HNRNPM, EPHB1, AMZ2, BCAT2, MAN2B1, TMEM267, FMO2, PLSCR1, BMAL2, ANGPTL2, ADGRB3, MELK, ARL3, CLUL1, MAST2, PTK2B, GBP2,
DEPDC5, KDELR2, PRKAR1B, BAHD1, CLDN18, CD8B, HNRNPH2, ARL4D, DNAH3, CCR3, CREBBP, ALDH6A1, CHL1

Down-regulated or lower (122):
- ADARB1 (adenosine deaminase RNA specific B1)
- ALDH1B1 (aldehyde dehydrogenase 1 family member B1)
- AQP1 (aquaporin 1 (Colton blood group))
- ARL2BP (ARF like GTPase 2 binding protein)
- ATF1 (activating transcription factor 1)
- BCAR3 (BCAR3 adaptor protein, NSP family member)
- BICD2 (BICD cargo adaptor 2)
- BMP3 (bone morphogenetic protein 3)
- BNIP3 (BCL2 interacting protein 3)
- CAD (carbamoyl-phosphate synthetase 2, aspartate transcarbamylase, and dihydroorotase)
- CALU (calumenin)
- CD40 (CD40 molecule)
- CD47 (CD47 molecule)
- CDC42 (cell division cycle 42)
- COCH (cochlin)
- COL4A3 (collagen type IV alpha 3 chain)
- CRK (CRK proto-oncogene, adaptor protein)
- CRTAP (cartilage associated protein)
- CSNK1A1 (casein kinase 1 alpha 1)
- CUL9 (cullin 9)
- CXCL2 (C-X-C motif chemokine ligand 2)
- DIMT1 (DIM1 rRNA methyltransferase and ribosome maturation factor)
- DTNA (dystrobrevin alpha)
- DTNB (dystrobrevin beta)
- EDA2R (ectodysplasin A2 receptor)
- ENDOU (endonuclease, poly(U) specific)
- ERBIN (erbb2 interacting protein)
- FAH (fumarylacetoacetate hydrolase)
- FPGS (folylpolyglutamate synthase)
- FRMPD4 (FERM and PDZ domain containing 4)
- GOLT1B (golgi transport 1B)
- HAVCR1 (hepatitis A virus cellular receptor 1)
- HES1 (hes family bHLH transcription factor 1)
- HTR5A (5-hydroxytryptamine receptor 5A)
- HUNK (hormonally up-regulated Neu-associated kinase)
- HUS1 (HUS1 checkpoint clamp component)
- IBTK (inhibitor of Bruton tyrosine kinase)
- ID3 (inhibitor of DNA binding 3)
- ID4 (inhibitor of DNA binding 4)
- IDH3B (isocitrate dehydrogenase (NAD(+)) 3 non-catalytic subunit beta)
- IDS (iduronate 2-sulfatase)
- IER3IP1 (immediate early response 3 interacting protein 1)
- IGHD (immunoglobulin heavy constant delta)
- IGHMBP2 (immunoglobulin mu DNA binding protein 2)
- IL16 (interleukin 16)
- IMPDH1 (inosine monophosphate dehydrogenase 1)
- INPP4A (inositol polyphosphate-4-phosphatase type I A)
- INPP5D (inositol polyphosphate-5-phosphatase D)
- ITGA4 (integrin subunit alpha 4)
- ITGB5 (integrin subunit beta 5)
- ITGB6 (integrin subunit beta 6)
- ITIH4 (inter-alpha-trypsin inhibitor heavy chain 4)
- ITPR1 (inositol 1,4,5-trisphosphate receptor type 1)
- ITSN1 (intersectin 1)
- JAKMIP2 (janus kinase and microtubule interacting protein 2)
- KBTBD11 (kelch repeat and BTB domain containing 11)
- KCNK5 (potassium two pore domain channel subfamily K member 5)
- KIF5C (kinesin family member 5C)
- KIFC3 (kinesin family member C3)
- KLHL26 (kelch like family member 26)
- KLK13 (kallikrein related peptidase 13)
- KLK3 (kallikrein related peptidase 3)
- L1CAM (L1 cell adhesion molecule)
- LAMA2 (laminin subunit alpha 2)
- LDB3 (LIM domain binding 3)
- LMO4 (LIM domain only 4)
- LOX (lysyl oxidase)
- LPCAT4 (lysophosphatidylcholine acyltransferase 4)
- MLNR (motilin receptor)
- MPP3 (MAGUK p55 scaffold protein 3)
- MSX1 (msh homeobox 1)
- NOX4 (NADPH oxidase 4)
- NPAS2 (neuronal PAS domain protein 2)
- NPHP4 (nephrocystin 4)
- NPM1 (nucleophosmin 1)
- NPY (neuropeptide Y)
- NRF1 (nuclear respiratory factor 1)
- NRP1 (neuropilin 1)
- OGFRL1 (opioid growth factor receptor like 1)
- OLFML2B (olfactomedin like 2B)
- P2RY2 (purinergic receptor P2Y2)
- PATJ (PATJ crumbs cell polarity complex component)
- PGRMC1 (progesterone receptor membrane component 1)
- PID1 (phosphotyrosine interaction domain containing 1)
- PKLR (pyruvate kinase L/R)
- PLEKHA6 (pleckstrin homology domain containing A6)
- PLXDC1 (plexin domain containing 1)
- POU3F2 (POU class 3 homeobox 2)
- PPAN (peter pan homolog)
- PPFIBP2 (PPFIB scaffold protein 2)
- PPIA (peptidylprolyl isomerase A)
- PRAME (PRAME nuclear receptor transcriptional regulator)
- PRDM5 (PR/SET domain 5)
- PRR14 (proline rich 14)
- PSMD10 (proteasome 26S subunit, non-ATPase 10)
- PYGO1 (pygopus family PHD finger 1)
- QKI (QKI, KH domain containing RNA binding)
- RAB11FIP2 (RAB11 family interacting protein 2)
- RGS5 (regulator of G protein signaling 5)
- RPL18 (ribosomal protein L18)
- RRAGA (Ras related GTP binding A)
- SEC61A2 (SEC61 translocon subunit alpha 2)
- SLC29A1 (solute carrier family 29 member 1 (Augustine blood group))
- SLC7A6 (solute carrier family 7 member 6)
- SMAD3 (SMAD family member 3)
- SNTB2 (syntrophin beta 2)
- SYNRG (synergin gamma)
- SYT5 (synaptotagmin 5)
- SYTL2 (synaptotagmin like 2)
- TAX1BP1 (Tax1 binding protein 1)
- TCF12 (transcription factor 12)
- TCFL5 (transcription factor like 5)
- TGM2 (transglutaminase 2)
- TM4SF1 (transmembrane 4 L six family member 1)
- TMEM161A (transmembrane protein 161A)
- VPS26C (VPS26 endosomal protein sorting factor C)
- WFDC8 (WAP four-disulfide core domain 8)
- WNT7A (Wnt family member 7A)
- WSB2 (WD repeat and SOCS box containing 2)
- ZNF83 (zinc finger protein 83)
- ZNHIT2 (zinc finger HIT-type containing 2)
- ZSCAN32 (zinc finger and SCAN domain containing 32)

Gene set: CPC013 A549 6H-BRD-K53592093-10.0
